Organism: Homo sapiens
Source: Enrichr library LINCS L1000 Chem Pert
Set type: genes differentially expressed after treatment with a drug or compound
Resource: https://clue.io/

Up-regulated or higher (108):
ABI2, ADA, ADCYAP1, ADH5, ADRA1A, ADRA2A, ADRA2B, AGO2, AMDHD2, AMHR2, ANP32A, APOBEC3A, APOBEC3B, APOE, ARFIP1, ARHGAP12, ARID4B, ARID5B, ARSL, ASB4, ATF7IP, ATP2B1, ATP6V0E1, BBS4, BCL6,
BTBD2, BTF3P11, BUB1, C11orf71, CACNA1G, CBLL1, CCDC144A, CCHCR1, CCKBR, CD58, CDK10, COLGALT2, CPE, CTAG2, CWH43, CYP1A2, CYTH1, DICER1, DPH2, ECEL1, EDA2R, EHD2, EIF3A, ELAVL4, EPS15,
EPS8, FRMPD1, GLP2R, GNAT1, GTF2H2B, IL16, INO80B, INPP5B, INVS, ITGB3, KATNA1, KCND3, KDM4C, KERA, LAP3, LGI1, MACF1, NOL3, NPBWR2, NPEPL1, NPHP4, NQO2, NR2F6, NUDT9, OAT,
ORC1, OSBPL7, PKLR, PLS1, PMP22, PMPCA, PNLIPRP2, PPCDC, PPFIBP1, PRCP, PRDX1, PTH, RARB, RASGRF1, REEP4, RNF34, RNH1, RPA1, RPL18, RREB1, RRN3, RTF2, SLC5A6, SOX11, SPINK2,
SRC, ST3GAL6, TIPARP, TRIM13, WNT7A, WSB2, XK, ZNF586

Down-regulated or lower (76):
DDX47, SH3BP5, CHERP, GABRA4, ARHGAP35, AKT1, FAM149B1, SMAD3, CYP3A43, GPRASP3, NR3C1, PVRIG, ATXN7L1, CMAS, NPC1, ADGRE3, CD164, BAHD1, CARMIL1, KIF14, GFAP, CFLAR, GAS6, GAS2, ABCA5,
ATAD2, MLF1, DNAJC4, IGHA1, ASAH1, ARHGEF6, CIB2, CASKIN2, SYK, ADAM23, GJB3, NPR2, CD7, CLINT1, DOCK6, LLPH, ADGRB1, ALOX12, LYRM1, ABCA6, EGFR, HHLA1, TGFBR2, CALY, LRP3,
ALX3, GPC1, AGPAT4, GP9, NOSIP, AGPAT3, COX7A2, GNAT1, GMIP, LINC00574, NMT1, DCAF8, ABHD6, CAP2, CD47, CASP10, NOS3, DNAL4, UTP25, ADGRA2, PROS1, CDKN2D, ATP2A3, AGXT, HSPG2,
XBP1

Gene list: CPC005 A549 24H-fluocinolone acetonide-10.0
